Oxaprozin_NCI-H596
Homo sapiens, Harmonizome dataset Tahoe Therapeutics Tahoe 100M Perturbation Atlas

Oxaprozin perturbation in NCI-H596 cell line (Tahoe Therapeutics)

Set type: drug perturbation
Association: gene-drug perturbation associations by differential expression of gene following drug perturbation
Measurement: gene expression by RNA-seq

Increased expression (100):
- CXCL8 (C-X-C motif chemokine ligand 8)
- GAPDH (glyceraldehyde-3-phosphate dehydrogenase)
- NAMPT (nicotinamide phosphoribosyltransferase)
- NDRG1 (N-myc downstream regulated 1)
- SPAG9 (sperm associated antigen 9)
- ERO1A (endoplasmic reticulum oxidoreductase 1 alpha)
- HSP90B1 (heat shock protein 90 beta family member 1)
- SERPINE1 (serpin family E member 1)
- VIM (vimentin)
- FNDC3B (fibronectin type III domain containing 3B)
- COPA (coat protein complex I subunit alpha)
- LUC7L3 (LUC7 like 3 pre-mRNA splicing factor)
- CTBP2 (C-terminal binding protein 2)
- KMT2C (lysine methyltransferase 2C)
- KANSL1 (KAT8 regulatory NSL complex subunit 1)
- HSP90AA1 (heat shock protein 90 alpha family class A member 1)
- PTMA (prothymosin alpha)
- PCCA (propionyl-CoA carboxylase subunit alpha)
- RAP1B (RAP1B, member of RAS oncogene family)
- RAB10 (RAB10, member RAS oncogene family)
- ELL2 (elongation factor for RNA polymerase II 2)
- HSP90AB1 (heat shock protein 90 alpha family class B member 1)
- GBE1 (1,4-alpha-glucan branching enzyme 1)
- MED13L (mediator complex subunit 13L)
- RTN4 (reticulon 4)
- ANXA2 (annexin A2)
- SEC31A (SEC31 homolog A, COPII component)
- TRIO (trio Rho guanine nucleotide exchange factor)
- ESYT2 (extended synaptotagmin 2)
- UBA6 (ubiquitin like modifier activating enzyme 6)
- CANX (calnexin)
- HERC4 (HECT and RLD domain containing E3 ubiquitin protein ligase 4)
- ENO1 (enolase 1)
- NCOR1 (nuclear receptor corepressor 1)
- RNF145 (ring finger protein 145)
- PTPN12 (protein tyrosine phosphatase non-receptor type 12)
- B2M (beta-2-microglobulin)
- TXNRD1 (thioredoxin reductase 1)
- SLC38A1 (solute carrier family 38 member 1)
- FNIP1 (folliculin interacting protein 1)
- PTK2 (protein tyrosine kinase 2)
- EIF1 (eukaryotic translation initiation factor 1)
- PLOD2 (procollagen-lysine,2-oxoglutarate 5-dioxygenase 2)
- GPC6 (glypican 6)
- NFAT5 (nuclear factor of activated T cells 5)
- SPTBN1 (spectrin beta, non-erythrocytic 1)
- FAM13A (family with sequence similarity 13 member A)
- MKLN1 (muskelin 1)
- SYAP1 (synapse associated protein 1)
- HELZ (helicase with zinc finger)
- DCBLD2 (discoidin, CUB and LCCL domain containing 2)
- TNKS (tankyrase)
- ERBIN (erbb2 interacting protein)
- ERRFI1 (ERBB receptor feedback inhibitor 1)
- VMP1 (vacuole membrane protein 1)
- JMJD1C (jumonji domain containing 1C)
- GARS1 (glycyl-tRNA synthetase 1)
- ZBTB20 (zinc finger and BTB domain containing 20)
- P4HA1 (prolyl 4-hydroxylase subunit alpha 1)
- ANKRD12 (ankyrin repeat domain 12)
- RPL15 (ribosomal protein L15)
- KTN1 (kinectin 1)
- HNRNPU (heterogeneous nuclear ribonucleoprotein U)
- SQSTM1 (sequestosome 1)
- FAM162A (family with sequence similarity 162 member A)
- FBXO11 (F-box protein 11)
- AKAP9 (A-kinase anchoring protein 9)
- IGFBP3 (insulin like growth factor binding protein 3)
- RORA (RAR related orphan receptor A)
- ANKRD11 (ankyrin repeat domain 11)
- NF1 (neurofibromin 1)
- NPAS2 (neuronal PAS domain protein 2)
- YWHAZ (tyrosine 3-monooxygenase/tryptophan 5-monooxygenase activation protein zeta)
- TRA2A (transformer 2 alpha homolog)
- COG5 (component of oligomeric golgi complex 5)
- FUBP1 (far upstream element binding protein 1)
- AKAP13 (A-kinase anchoring protein 13)
- PPP6R3 (protein phosphatase 6 regulatory subunit 3)
- RUNX1 (RUNX family transcription factor 1)
- CHD1 (chromodomain helicase DNA binding protein 1)
- HIVEP2 (HIVEP zinc finger 2)
- IGF2BP2 (insulin like growth factor 2 mRNA binding protein 2)
- NCOA3 (nuclear receptor coactivator 3)
- ZFAND3 (zinc finger AN1-type containing 3)
- HSPA5 (heat shock protein family A (Hsp70) member 5)
- H3-3B (H3.3 histone B)
- HSPA9 (heat shock protein family A (Hsp70) member 9)
- PPFIBP1 (PPFIB scaffold protein 1)
- SOS1 (SOS Ras/Rac guanine nucleotide exchange factor 1)
- EGLN1 (egl-9 family hypoxia inducible factor 1)
- RPLP0 (ribosomal protein lateral stalk subunit P0)
- MORF4L2 (mortality factor 4 like 2)
- RERE (arginine-glutamic acid dipeptide repeats)
- AFDN (afadin, adherens junction formation factor)
- RPS6 (ribosomal protein S6)
- FTH1 (ferritin heavy chain 1)
- PUM2 (pumilio RNA binding family member 2)
- PGK1 (phosphoglycerate kinase 1)
- RBPJ (recombination signal binding protein for immunoglobulin kappa J region)
- HSPD1 (heat shock protein family D (Hsp60) member 1)

Decreased expression (100):
CD55 DOCK4 ROBO2 EXT1 PHLDB2 CRIM1 IQGAP1 FNDC3A VCL FOXP1 TBC1D8 VGF PDE10A ITGA2 RPS8 SMYD3 ARB2A PSD3 USP34 AGAP1 SRRM2 TM4SF1 CTNND1 TBC1D5 DGKD
AKAP12 RPS12 MT2A RPL35A HNRNPH1 HNRNPA2B1 ACTG1 RPL26 ATF4 IMMP2L EEF2 NIPBL POTEF RACK1 BCLAF1 UBR5 ITCH ZNF292 STAU1 TAF1D DST MYO1E GOLGA4 RPL31 TAX1BP1
IGF2 FN1 PDLIM5 NPM1 ELF2 TMSB10 LRRFIP1 TMEM123 ARIH1 EFNA5 MBNL2 OGA KHDRBS1 ALCAM SCD PRRC2C IGF2BP3 RPS27A PKM SBF2 MYCBP2 STC1 RPS19 USP3 PDE4D
ERC2 MYOF RPS3 NKD1 RPL19 FTL FLNB RBM39 RPL37A RPS16 SCFD1 CSNK1A1 BIRC6 MACF1 PABPC1 KMT2E CTNNA1 ATP2B1 NAP1L1 TANC2 WSB1 DSCAM RPL11 NALF1 UBR4
